# CPC006 RMUGS 6H-BRD-K17140735-11.1

Organism: Homo sapiens
Source: Enrichr library LINCS L1000 Chem Pert
Set type: genes differentially expressed after treatment with a drug or compound
Resource: https://clue.io/

Up-regulated or higher (112):
- CENPC (centromere protein C)
- AQP1 (aquaporin 1 (Colton blood group))
- SDHAF1 (succinate dehydrogenase complex assembly factor 1)
- ATP2B1 (ATPase plasma membrane Ca2+ transporting 1)
- FGF5 (fibroblast growth factor 5)
- LAP3 (leucine aminopeptidase 3)
- ADH5 (alcohol dehydrogenase 5 (class III), chi polypeptide)
- UBQLN2 (ubiquilin 2)
- RFC2 (replication factor C subunit 2)
- NR0B1 (nuclear receptor subfamily 0 group B member 1)
- KCND3 (potassium voltage-gated channel subfamily D member 3)
- BBIP1 (BBSome interacting protein 1)
- ASRGL1 (asparaginase and isoaspartyl peptidase 1)
- CTRL (chymotrypsin like)
- CERS4 (ceramide synthase 4)
- KNG1 (kininogen 1)
- NOP16 (NOP16 nucleolar protein)
- FNBP1 (formin binding protein 1)
- P4HTM (prolyl 4-hydroxylase, transmembrane)
- CHAT (choline O-acetyltransferase)
- HEBP1 (heme binding protein 1)
- PAN2 (poly(A) specific ribonuclease subunit PAN2)
- EIF1AX (eukaryotic translation initiation factor 1A X-linked)
- CEND1 (cell cycle exit and neuronal differentiation 1)
- AICDA (activation induced cytidine deaminase)
- CLDN7 (claudin 7)
- NUDT21 (nudix hydrolase 21)
- NOTCH1 (notch receptor 1)
- NPTN (neuroplastin)
- FOXC2 (forkhead box C2)
- MAP2K2 (mitogen-activated protein kinase kinase 2)
- AP2S1 (adaptor related protein complex 2 subunit sigma 1)
- GTF2H2B (general transcription factor IIH subunit 2B (pseudogene))
- ACTL8 (actin like 8)
- DTNA (dystrobrevin alpha)
- ATP6V0E1 (ATPase H+ transporting V0 subunit e1)
- SH3BP5 (SH3 domain binding protein 5)
- FZD3 (frizzled class receptor 3)
- DVL1 (dishevelled segment polarity protein 1)
- PHGDH (phosphoglycerate dehydrogenase)
- HLF (HLF transcription factor, PAR bZIP family member)
- KIF5C (kinesin family member 5C)
- PSIP1 (PC4 and SRSF1 interacting protein 1)
- IVNS1ABP (influenza virus NS1A binding protein)
- PGGT1B (protein geranylgeranyltransferase type I subunit beta)
- TCERG1 (transcription elongation regulator 1)
- DCTD (dCMP deaminase)
- BSPRY (B-box and SPRY domain containing)
- EML3 (EMAP like 3)
- LAMA2 (laminin subunit alpha 2)
- KNOP1 (lysine rich nucleolar protein 1)
- PRKAG2 (protein kinase AMP-activated non-catalytic subunit gamma 2)
- EPS8L1 (EPS8 signaling adaptor L1)
- MTMR7 (myotubularin related protein 7)
- ITGA2B (integrin subunit alpha 2b)
- AASS (aminoadipate-semialdehyde synthase)
- NR0B2 (nuclear receptor subfamily 0 group B member 2)
- AMDHD2 (amidohydrolase domain containing 2)
- NREP (neuronal regeneration related protein)
- EIF4E (eukaryotic translation initiation factor 4E)
- ARID5B (AT-rich interaction domain 5B)
- AKR1B1 (aldo-keto reductase family 1 member B)
- DHRS7 (dehydrogenase/reductase 7)
- NABP1 (nucleic acid binding protein 1)
- HMX1 (H6 family homeobox 1)
- LMX1B (LIM homeobox transcription factor 1 beta)
- CCR9 (C-C motif chemokine receptor 9)
- BAP1 (BRCA1 associated deubiquitinase 1)
- GMFB (glia maturation factor beta)
- DYNLT1 (dynein light chain Tctex-type 1)
- FAM149B1 (family with sequence similarity 149 member B1)
- JPT2 (Jupiter microtubule associated homolog 2)
- CA12 (carbonic anhydrase 12)
- PAX4 (paired box 4)
- KCNK5 (potassium two pore domain channel subfamily K member 5)
- CENPS (centromere protein S)
- FSTL3 (follistatin like 3)
- HNF4G (hepatocyte nuclear factor 4 gamma)
- UBE2C (ubiquitin conjugating enzyme E2 C)
- TCP10L3 (t-complex 10 like 3 (pseudogene))
- MVB12B (multivesicular body subunit 12B)
- CCND2 (cyclin D2)
- COQ8A (coenzyme Q8A)
- COL1A1 (collagen type I alpha 1 chain)
- HACL2 (2-hydroxyacyl-CoA lyase 2)
- STX1A (syntaxin 1A)
- NALF1 (NALCN channel auxiliary factor 1)
- ATP2C1 (ATPase secretory pathway Ca2+ transporting 1)
- HAVCR1 (hepatitis A virus cellular receptor 1)
- ARL6IP1 (ARL6 interacting reticulophagy regulator 1)
- DICER1 (dicer 1, ribonuclease III)
- EIF4E2 (eukaryotic translation initiation factor 4E family member 2)
- SYK (spleen associated tyrosine kinase)
- ATP11A (ATPase phospholipid transporting 11A)
- ARHGAP25 (Rho GTPase activating protein 25)
- HLTF (helicase like transcription factor)
- DKK3 (dickkopf Wnt signaling pathway inhibitor 3)
- CDC40 (cell division cycle 40)
- CRISP1 (cysteine rich secretory protein 1)
- HNRNPAB (heterogeneous nuclear ribonucleoprotein A/B)
- ARHGAP33 (Rho GTPase activating protein 33)
- IGHM (immunoglobulin heavy constant mu)
- ATXN10 (ataxin 10)
- HSP90B1 (heat shock protein 90 beta family member 1)
- ACTG1 (actin gamma 1)
- STUM (stum, mechanosensory transduction mediator homolog)
- NCR3 (natural cytotoxicity triggering receptor 3)
- ANXA11 (annexin A11)
- C1QA (complement C1q A chain)
- TWF2 (twinfilin actin binding protein 2)
- PLCE1 (phospholipase C epsilon 1)
- CHD7 (chromodomain helicase DNA binding protein 7)

Down-regulated or lower (52):
CHIC2, DAXX, CYP1A2, NRF1, NOX1, HHEX, CYB561, NPRL2, ERG, CDH2, PRB1, DCAF8, CALY, PIK3C2B, CUL5, ANK2, HOXA6, LHX1, MMP1, ZZEF1, ZYX, DSCR4, ZNF862, CHRNG, DENR,
ADRB3, BMP3, CCNF, HPCAL4, DMWD, CAPN9, RUVBL1, CD14, CYP51A1, AGK, ZSCAN16, CALCRL, ZSCAN12, TM4SF1, ZNF821, ABCD1, AGPAT2, DPYD, EPOR, ALOX5AP, HS3ST1, FRMPD4, BMP7, GLRX, ARTN,
HBS1L, RPP38
